Organism: Homo sapiens
Source: Enrichr library LINCS L1000 Chem Pert
Set type: genes differentially expressed after treatment with a drug or compound
Resource: https://clue.io/

Up-regulated or higher (70):
ABR, AP2S1, APOE, ATOSB, ATP6V0A1, CACNB2, CCND2, CD40, CEP104, CLCNKB, DDX28, DICER1, DLEC1, DLGAP4, EDA2R, ELF5, ERG, ETV2, GPR22, HEMK1, HNF4G, HSP90B1, HUNK, IFI44L, IGHM,
IL16, IL22RA1, IL27RA, INKA2, NEU2, NPEPL1, NPM1, ODR4, P4HA2, PAGR1, PKLR, POLR1HASP, PPCDC, PTK2B, RAD50, REEP4, RGS5, RPA1, RPL18, RREB1, RTN3, SHTN1, SOX11, SZRD1, TBC1D1,
TGFB2, TGM2, TM4SF1, TOX4, UBE2C, UBQLN2, VEGFA, WASHC4, WNT7A, WSB2, ZNF10, ZNF586, ZNF839, ZNF84, ZNHIT1, ZNRF4, ZP2, ZRSR2, ZZEF1, ZZZ3

Down-regulated or lower (95):
FKBP4, CDC34, MYDGF, CASP10, ATF7IP, TBXA2R, CST1, CYLD, HOXD10, ADO, SESN1, AKR7A2, MTERF3, GPATCH8, EHBP1, PCM1, COPB2, BABAM2, SH3BP5, ATP2C1, HCN2, ATP2B1, FH, AMDHD2, ACAT1,
DMAC2L, DIAPH1, FFAR2, CDC25B, LPGAT1, CEACAM1, DCLK2, CENPE, FOXF1, APPBP2, CCDC40, ALX3, BHLHE40, CSPG4, CD209, EVC, DLAT, CPNE6, DOC2B, CLXN, CCDC33, DCAF8, PSMD2, CBX8, H2BC8,
DNAJC2, FOXG1, METRN, CCN2, FCRL2, CTTN, EYA2, TMCO1, LIPA, CREB1, GFER, ANGPTL2, AMBN, CFAP410, HS3ST1, PLAAT1, BUB1, CCHCR1, HLA-DMA, ATXN7L1, ASAP3, RXYLT1, RAC2, ZNF821, AMACR,
USP6NL, DNAJB1, COL6A2, ARHGEF12, SCARB1, HLA-DRA, AGK, EGFR, CDT1, SFN, HDLBP, FDFT1, BPIFA1, BCR, HSD17B12, HLA-DPA1, MIR9-1HG, ZNF83, HAND2, CYP2A7

Gene set: CPC012 A375 6H-BRD-K56653679-10.0
